Gene list: AA-58-JC44_10uM
Species: Homo sapiens
Database: Harmonizome dataset NIBR DRUG-seq U2OS MoA Box Gene Expression Profiles
Description: Dose=10uM, Moxilubant, Leukotriene BLT (LTB4) Antagonists targeting LTB4R, LTB4R2 (Novartis, 9955657)
Link: https://pubchem.ncbi.nlm.nih.gov/compound/9955657
Set type: drug perturbation
Association: gene-drug perturbation associations by differential expression of gene following drug perturbation
Measurement: gene expression by RNA-seq

Increased expression (2):
- ELOB (elongin B)
- COX7C (cytochrome c oxidase subunit 7C)
